CPC019 HEPG2 6H-BRD-K77480336-10.0
Homo sapiens, Enrichr library LINCS L1000 Chem Pert

Set type: genes differentially expressed after treatment with a drug or compound
Resource: https://clue.io/

Up-regulated or higher (68):
ABLIM1 AFM APBA1 APOE ARHGAP33 ARL4A ATP2B1 ATPAF2 C1orf35 CACNA1D CCDC177 CCHCR1 CCKBR CD7 CEP83 CHRDL1 CIB2 CLEC7A DDB2 DDIT4 DEXI DTL EAPP ECD EIF5A
ELAVL2 ENC1 FAM149B1 FBXO24 FN1 GAA GDF10 GIPR GNL3L GOLGA1 GSDME GUF1 GUSBP11 HBB HNRNPDL HRC HTR2C HTR3A HTRA1 IDE KCNMA1 KIF5C KLHL26 MFNG NAXD
NOP14-AS1 NPM1 NR1H2 NUP214 OXA1L PAGR1 PKP3 RSU1 SEC22B SIRT3 SMC1A SPACA9 STXBP1 TALDO1 TANC2 VWA7 WDR26 ZC3H7B

Down-regulated or lower (28):
ABI2 AGRN ANGPT2 APLNR ARHGAP26 ASPH ATP6V0C CDK10 CDKL3 CEBPD CEP57 CIB2 DOCK2 ECEL1 HLA-F-AS1 INO80B KIF22 LINC01565 LRP10 NOLC1 NRSN2 NRTN OSBPL7 OXCT1 PTPN12
SEC63 SHTN1 SLC27A3
